Gene set: CPC013 HA1E 6H-BRD-K09854848-10.0
Species: Homo sapiens
Database: Enrichr library LINCS L1000 Chem Pert
Set type: genes differentially expressed after treatment with a drug or compound
Resource: https://clue.io/

Up-regulated or higher (105):
- PRDM5 (PR/SET domain 5)
- TMEM97 (transmembrane protein 97)
- CA4 (carbonic anhydrase 4)
- HSP90B1 (heat shock protein 90 beta family member 1)
- NPM3 (nucleophosmin/nucleoplasmin 3)
- PMEPA1 (prostate transmembrane protein, androgen induced 1)
- C11orf71 (chromosome 11 open reading frame 71)
- LMO4 (LIM domain only 4)
- ADCK2 (aarF domain containing kinase 2)
- NFIB (nuclear factor I B)
- JUN (Jun proto-oncogene, AP-1 transcription factor subunit)
- TLL2 (tolloid like 2)
- IFT81 (intraflagellar transport 81)
- KIF18B (kinesin family member 18B)
- IGHM (immunoglobulin heavy constant mu)
- NR4A3 (nuclear receptor subfamily 4 group A member 3)
- NRF1 (nuclear respiratory factor 1)
- CD44 (CD44 molecule (IN blood group))
- HDAC6 (histone deacetylase 6)
- HUS1 (HUS1 checkpoint clamp component)
- ARHGAP26 (Rho GTPase activating protein 26)
- NPTN (neuroplastin)
- COCH (cochlin)
- HNRNPA3 (heterogeneous nuclear ribonucleoprotein A3)
- CBLL1 (Cbl proto-oncogene like 1)
- IGFBP1 (insulin like growth factor binding protein 1)
- MELK (maternal embryonic leucine zipper kinase)
- NRP1 (neuropilin 1)
- CALU (calumenin)
- CXCL2 (C-X-C motif chemokine ligand 2)
- ANO10 (anoctamin 10)
- HTR3A (5-hydroxytryptamine receptor 3A)
- NRG1 (neuregulin 1)
- MFNG (MFNG O-fucosylpeptide 3-beta-N-acetylglucosaminyltransferase)
- NR4A2 (nuclear receptor subfamily 4 group A member 2)
- GJB3 (gap junction protein beta 3)
- NOX4 (NADPH oxidase 4)
- DVL1 (dishevelled segment polarity protein 1)
- CCND2 (cyclin D2)
- ALDH1A3 (aldehyde dehydrogenase 1 family member A3)
- PPFIBP2 (PPFIB scaffold protein 2)
- WFDC8 (WAP four-disulfide core domain 8)
- TMEM8B (transmembrane protein 8B)
- NRL (neural retina leucine zipper)
- ST8SIA3 (ST8 alpha-N-acetyl-neuraminide alpha-2,8-sialyltransferase 3)
- NOTCH2 (notch receptor 2)
- LRFN4 (leucine rich repeat and fibronectin type III domain containing 4)
- TADA3 (transcriptional adaptor 3)
- DTNA (dystrobrevin alpha)
- GABBR2 (gamma-aminobutyric acid type B receptor subunit 2)
- UTP14A (UTP14A small subunit processome component)
- HSPG2 (heparan sulfate proteoglycan 2)
- FOXC2 (forkhead box C2)
- ALG8 (ALG8 alpha-1,3-glucosyltransferase)
- TCF12 (transcription factor 12)
- CEP104 (centrosomal protein 104)
- PPP1CA (protein phosphatase 1 catalytic subunit alpha)
- PTPRC (protein tyrosine phosphatase receptor type C)
- ELAC2 (elaC ribonuclease Z 2)
- ISG20L2 (interferon stimulated exonuclease gene 20 like 2)
- DKFZP434A062 (uncharacterized LOC26102)
- NPTX1 (neuronal pentraxin 1)
- NPM1 (nucleophosmin 1)
- NR0B2 (nuclear receptor subfamily 0 group B member 2)
- HAVCR1 (hepatitis A virus cellular receptor 1)
- GK2 (glycerol kinase 2)
- PRCP (prolylcarboxypeptidase)
- HSPH1 (heat shock protein family H (Hsp110) member 1)
- LAMP2 (lysosome associated membrane protein 2)
- ITGB3 (integrin subunit beta 3)
- PPIA (peptidylprolyl isomerase A)
- TCP10L3 (t-complex 10 like 3 (pseudogene))
- PLXNB2 (plexin B2)
- COPZ2 (coat protein complex I subunit zeta 2)
- PTMA (prothymosin alpha)
- DOCK6 (dedicator of cytokinesis 6)
- XK (X-linked Kx blood group antigen, Kell and VPS13A binding protein)
- PRNP (prion protein (Kanno blood group))
- RASA1 (RAS p21 protein activator 1)
- BMP3 (bone morphogenetic protein 3)
- INHBE (inhibin subunit beta E)
- ATAD2 (ATPase family AAA domain containing 2)
- IL22RA1 (interleukin 22 receptor subunit alpha 1)
- CCDC59 (coiled-coil domain containing 59)
- HUNK (hormonally up-regulated Neu-associated kinase)
- DPF2 (double PHD fingers 2)
- ZNF10 (zinc finger protein 10)
- ZNF407 (zinc finger protein 407)
- GAR1 (GAR1 ribonucleoprotein)
- DICER1 (dicer 1, ribonuclease III)
- PRKD3 (protein kinase D3)
- ATP6V0A1 (ATPase H+ transporting V0 subunit a1)
- ATP2A3 (ATPase sarcoplasmic/endoplasmic reticulum Ca2+ transporting 3)
- PTPRF (protein tyrosine phosphatase receptor type F)
- RBFOX1 (RNA binding fox-1 homolog 1)
- HYOU1 (hypoxia up-regulated 1)
- AURKA (aurora kinase A)
- ECD (ecdysoneless cell cycle regulator)
- ELF5 (E74 like ETS transcription factor 5)
- CAPRIN1 (cell cycle associated protein 1)
- TCP11L1 (t-complex 11 like 1)
- APOE (apolipoprotein E)
- KRT6A (keratin 6A)
- IER3IP1 (immediate early response 3 interacting protein 1)
- NOS2 (nitric oxide synthase 2)

Down-regulated or lower (65):
RECK, CREBBP, DNASE1L1, MAPKAPK2, CYP2A6, FAIM, GATA3, CCL19, IQGAP1, APBB2, ALDH3B1, ABHD2, DDR2, GAB2, DSP, ASGR2, COPB2, CCND3, DRAM1, NGRN, GAPDH, GRB10, ARPC2, BNC2, AP1M2,
FDFT1, CD84, BHMT2, CRYZ, QTGAL, ARID5B, C9, DYNC2LI1, AKT3, ABCA2, CEACAM5, CENPE, GNAS, NMT1, AICDA, NUS1P3, AIMP2, ATXN10, C8A, SORBS3, ELK4, USP14, SMNDC1, APOC4, AHNAK,
ATXN7L1, DCAF7, TMCO1, CEP97, EVA1B, DENR, CEP83, ARHGAP28, PIK3R4, CYP2A7, FZD7, TP53BP1, DLK2, ZNF451, ARL3
